Organism: Homo sapiens
Source: Enrichr library LINCS L1000 Chem Pert
Set type: genes differentially expressed after treatment with a drug or compound
Resource: https://clue.io/

Up-regulated or higher (64):
- SOX9 (SRY-box transcription factor 9)
- CYP3A5 (cytochrome P450 family 3 subfamily A member 5)
- FAIM (Fas apoptotic inhibitory molecule)
- FOSL1 (FOS like 1, AP-1 transcription factor subunit)
- UGT2B28 (UDP glucuronosyltransferase family 2 member B28)
- DDX3Y (DEAD-box helicase 3 Y-linked)
- NTS (neurotensin)
- MET (MET proto-oncogene, receptor tyrosine kinase)
- ATP8A1 (ATPase phospholipid transporting 8A1)
- SCCPDH (saccharopine dehydrogenase (putative))
- KRT23 (keratin 23)
- TNC (tenascin C)
- TRIM2 (tripartite motif containing 2)
- MAN1A1 (mannosidase alpha class 1A member 1)
- MAFF (MAF bZIP transcription factor F)
- RARRES1 (retinoic acid receptor responder 1)
- RND3 (Rho family GTPase 3)
- SUB1 (SUB1 regulator of transcription)
- PECAM1 (platelet and endothelial cell adhesion molecule 1)
- PTPRK (protein tyrosine phosphatase receptor type K)
- PHLDA1 (pleckstrin homology like domain family A member 1)
- FGF13 (fibroblast growth factor 13)
- TRIM29 (tripartite motif containing 29)
- LXN (latexin)
- PTPRF (protein tyrosine phosphatase receptor type F)
- KRT19 (keratin 19)
- AREG (amphiregulin)
- CSGALNACT1 (chondroitin sulfate N-acetylgalactosaminyltransferase 1)
- PROM1 (prominin 1)
- TGFBI (transforming growth factor beta induced)
- MT1X (metallothionein 1X)
- ADGRG6 (adhesion G protein-coupled receptor G6)
- TM4SF1 (transmembrane 4 L six family member 1)
- PRR7 (proline rich 7, synaptic)
- INHBA (inhibin subunit beta A)
- TMEM158 (transmembrane protein 158)
- SERPINE2 (serpin family E member 2)
- MYC (MYC proto-oncogene, bHLH transcription factor)
- MMP7 (matrix metallopeptidase 7)
- GAS1 (growth arrest specific 1)
- OLFM4 (olfactomedin 4)
- TNFRSF21 (TNF receptor superfamily member 21)
- PSCA (prostate stem cell antigen)
- MT2A (metallothionein 2A)
- SERPINB9 (serpin family B member 9)
- CCL2 (C-C motif chemokine ligand 2)
- DUSP4 (dual specificity phosphatase 4)
- DUSP6 (dual specificity phosphatase 6)
- QPCT (glutaminyl-peptide cyclotransferase)
- KLK6 (kallikrein related peptidase 6)
- ALDH5A1 (aldehyde dehydrogenase 5 family member A1)
- PDE4B (phosphodiesterase 4B)
- CD55 (CD55 molecule (Cromer blood group))
- SMAD3 (SMAD family member 3)
- RPS4Y1 (ribosomal protein S4 Y-linked 1)
- S100P (S100 calcium binding protein P)
- AHNAK (AHNAK nucleoprotein)
- IRF8 (interferon regulatory factor 8)
- SHC1 (SHC adaptor protein 1)
- BMP7 (bone morphogenetic protein 7)
- GDF15 (growth differentiation factor 15)
- PFKFB3 (6-phosphofructo-2-kinase/fructose-2,6-biphosphatase 3)
- SPON1 (spondin 1)
- KDM5D (lysine demethylase 5D)

Down-regulated or lower (39):
- LAPTM4B (lysosomal protein transmembrane 4 beta)
- HSDL2 (hydroxysteroid dehydrogenase like 2)
- ZNF395 (zinc finger protein 395)
- HEBP1 (heme binding protein 1)
- DNAJA1 (DnaJ heat shock protein family (Hsp40) member A1)
- COL1A2 (collagen type I alpha 2 chain)
- PRKCD (protein kinase C delta)
- PEG10 (paternally expressed 10)
- GNAS (GNAS complex locus)
- SERPINH1 (serpin family H member 1)
- CA12 (carbonic anhydrase 12)
- COL15A1 (collagen type XV alpha 1 chain)
- CRELD2 (CRELD disulfide isomerase 2)
- PIGB (phosphatidylinositol glycan anchor biosynthesis class B)
- H2BC12 (H2B clustered histone 12)
- VEGFA (vascular endothelial growth factor A)
- SQSTM1 (sequestosome 1)
- H2BC12L (H2B clustered histone 12 like)
- CLEC2B (C-type lectin domain family 2 member B)
- ATF5 (activating transcription factor 5)
- CX3CR1 (C-X3-C motif chemokine receptor 1)
- LRIG1 (leucine rich repeats and immunoglobulin like domains 1)
- RGS5 (regulator of G protein signaling 5)
- PLS3 (plastin 3)
- CHI3L1 (chitinase 3 like 1)
- COL3A1 (collagen type III alpha 1 chain)
- HSPA5 (heat shock protein family A (Hsp70) member 5)
- CLEC3B (C-type lectin domain family 3 member B)
- DNAJC12 (DnaJ heat shock protein family (Hsp40) member C12)
- XIST (X inactive specific transcript)
- FTH1 (ferritin heavy chain 1)
- TIMP3 (TIMP metallopeptidase inhibitor 3)
- PBX3 (PBX homeobox 3)
- GHR (growth hormone receptor)
- RCAN2 (regulator of calcineurin 2)
- IFI44L (interferon induced protein 44 like)
- NDRG1 (N-myc downstream regulated 1)
- HLA-DQA1 (major histocompatibility complex, class II, DQ alpha 1)
- AUTS2 (activator of transcription and developmental regulator AUTS2)

Gene set: LJP009 MCF7 24H-ALW-II-38-3-3.33
